# FCGR1BP

Organism: Homo sapiens
Source: Harmonizome dataset LINCS L1000 CMAP CRISPR Knockout Consensus Signatures
Set type: gene perturbation
Association: gene-gene associations by differential expression of gene A following perturbation of gene B
Measurement: gene expression by L1000 assay

Fc gamma receptor Ib, pseudogene (NCBI Entrez Gene Database, 2210)

Increased expression (250):
GPRC5A, LIMCH1, GNAS, PLAAT4, TCTA, ENC1, LYPD1, FN1, ARHGDIB, H1-2, PLAAT3, MAFB, RNF167, CTSH, KRT7, PLAT, KRT18, AQP3, CD9, NPC2, EVI2A, TNFSF10, SAT1, H2BC12, CFB,
KAZN, DHRS2, AMIGO2, TCEAL9, MICAL2, FOLR1, COL4A5, ENOPH1, ALCAM, ISG15, DKK1, HOPX, CTNNAL1, KCNJ16, CSRP1, BDNF, LGALS1, COMT, TGM2, MNDA, ABCC4, IFIT2, SCPEP1, UCP2, TFPI,
KCNJ15, MAST4, CLIC3, LY6E, GSDME, LDOC1, NR2F1, HNMT, RNASE6, UTP14A, YAP1, GLIPR1, ANXA2, KRT17, PDIA4, VAMP7, IFI44L, ZNF185, GABRE, POSTN, VAMP8, PBX3, CORO1B, GRN, DEFB1,
CYP4B1, NIBAN1, CHKB, UPK1B, FGFR3, SMAD6, SCRIB, BCAS1, S100A2, CXADR, CLDN10, CDKN1A, NR2F2, GPRC5C, CA2, HLA-DQA1, HK2, NSDHL, LRRC17, FNDC3B, PPFIBP2, CTSW, TXNDC9, CALR, CTSL,
DNAJB6, LPAR1, APOBEC3B, TGFBI, NACC2, CD320, IFI30, COX7B, QPRT, LAMA5, SIX1, NRGN, RGS4, COQ10B, TIMP1, WWC1, CCR1, THBD, CAPG, CSTA, PLK2, CST6, PTK2, LITAF, CLU,
CDH2, ATP6AP1, SMARCD3, CYBB, NPY1R, TMED5, YTHDF1, ADGRF5, HHEX, SGMS1, MBOAT7, GTF2B, PLAU, IFIT3, BTG3, H2BC5, CX3CR1, IFIT1, FCER1G, CD86, PLAUR, LGALS2, G6PD, NCF1C, COL5A2,
PDGFD, ARHGAP6, SEMA3F, RAPGEF3, GATM, PRSS8, SPINK1, PHLDA2, GSTO1, SCD, H2BC9, ISYNA1, PCCB, LARP6, IL1R1, QKI, CDKN2C, SC5D, AGRN, DIPK1A, ADAM8, SLC35F2, MS4A6A, CETN2, THEM6,
NNMT, MATN2, C3, LY86, ABCC5, HLA-DMB, FMR1, TNFSF13, PMP22, CYC1, ZNF580, ABHD3, PLA1A, PDP1, GLB1, TMEM184B, CYCS, NKX3-1, SLC34A2, GPSM3, LGALS3, FTH1, PSCA, CRIM1, IL13RA1,
TMEM126B, GMFG, GPR137B, SLC39A4, OAS1, TMEM41B, TGFA, PDZD8, BIRC2, GGT1, SLC22A4, SLC52A2, KIF14, ANOS1, ABCC3, PLIN3, CYBRD1, RAP1GAP, LGALS13, ACSL3, GJA1, SERPINA1, MAOA, LRP4, APOBEC3G,
TSPO, FOXC1, CASP10, EPB41L1, RNH1, PPARG, CDK2AP2, YWHAB, MRPL49, MICALL1, SOAT1, F13A1, RNF19B, SLC10A3, NXN, TPP1, SUPV3L1, S100A4, RPA3, SEPTIN10, NPTX1, L1CAM, MNAT1, PRSS21, BCAP31

Decreased expression (250):
CXCL12, TSPAN13, TFF1, SFRP1, LSM5, STK10, MFAP2, ALDH1A1, LGALS4, PROM1, FHL1, CCN2, CXCL5, TFF3, ZMIZ1, ZFP36L2, RCAN1, COPS7A, TBC1D16, IVNS1ABP, XPO7, TBC1D31, H1-0, VNN1, CENPE,
PKP1, PLCL2, KLF10, CHEK1, ZNF423, GYPC, IL13RA2, BLTP2, FAM30A, RNPS1, SRSF1, CHGB, KRT15, AOC1, PERP, ABCB1, NCOA2, SERPINB5, LUC7L3, DLST, TMEM45A, MEN1, AKT3, TSPAN7, CEACAM5,
MSL1, IGFBP2, NUDT11, MUC2, RARRES2, SLC1A1, DSG3, HNRNPH3, INSM1, ETS2, RAD23B, AZGP1, TXNIP, CD200, SLC39A14, CLCA1, COL6A2, MSRB2, SLC6A15, BCL2A1, MYB, MAN1A1, PTHLH, HMGB2, ARID4A,
RNF144A, SPON2, ZSCAN18, ODC1, PCSK1, SIAH2, TSPYL5, C14orf132, TPD52L1, KRT19, TCN1, ANKS1B, CALB1, MYH2, PIP5K1B, MED13L, ATP11B, CXCL6, CEP68, GSTA4, GUSBP3, PDE4B, APOD, CEP15, GEM,
SIK1, FBN1, RECK, PLTP, PELI1, ME2, SACS, MYBL1, SRD5A1, LARS1, FBXO11, GSN, MOXD1, L1TD1, POLR3G, CLPX, EIF5, CSRP3, PWP1, ESR1, RTN2, ALDH2, PDAP1, POU4F1, NOVA1,
REV3L, CTSZ, CDC20, MAP7, ATP6V1B2, NBPF10, KRT5, PLCB4, IL32, PDLIM2, GSTA1, FAR2, PLCB1, LRRC40, VPS13C, ACADM, DEPP1, TCF4, LPIN1, HSD17B2, CHRDL1, BCLAF1, PRKDC, SPINK4, PTCH1,
CEL, GRAMD4, FANCL, CDC42EP3, ARMCX1, XK, MCL1, CHTOP, TMEFF1, GAS1, NR0B1, ETFB, ADH1B, GPM6B, USP24, YTHDC2, GNPTAB, MGP, PRKD3, H1-10, MINDY3, MARCHF3, ISL1, LUM, DEFA5,
PTPRZ1, NES, ABCA5, AMPD1, TAF15, ROBO1, P2RY14, TCF12, MT1M, KCNS3, UGT2B15, ABCB4, MTERF3, C1R, MARCKS, ANP32E, LY6D, ROPN1B, PAM, PSAP, CA12, C2CD5, P4HB, IL1R2, KRT14,
DMTF1, KIF1B, RAD51AP1, MCOLN1, DUSP1, LEF1, BEX1, PRG2, ZNF589, KLHL41, DSC2, CDH17, XPO1, UGT2B17, DCAF8, PRSS3, PPM1B, NFYB, ATP1A1, OLFM4, SI, B4GALT6, ANGPTL2, AEBP1, TUBA1A,
COQ8A, XYLT1, KCTD3, STMN2, ZW10, OAZ2, ENO2, MMP3, HIPK1, NDUFA5, ZFAND5, TSC22D1, NDN, ALDOB, SLC25A14, BTF3P11, STAT1, WNK1, EGR3, ZNF107, DERL1, NAP1L3, PHKA1, RGCC, CD59

Link: https://ncbi.nlm.nih.gov/gene/2210
